Organism: Homo sapiens
Source: Enrichr library L1000 Kinase and GPCR Perturbations
Set type: genes differentially expressed after knockdown, knockout, mutation or overexpression of the named gene
Resource: https://clue.io/

Up-regulated or higher (300):
ABCA1, ABCC8, ABCD1, ACADS, ACP2, ADAM19, ADAM20, ADAMTSL2, ADRA1A, AKAP5, AKIRIN2-AS1, ALDOB, ALX3, AMBRA1, ANKRD26, AP3S2, APAF1, API5, AQP2, ARHGEF15, ARL15, ARL4C, ARSD, ASB1, ASCL3,
ASIP, ASMT, ASTN1, ATG13, ATOSB, ATP2B3, AVP, B3GNT4, BAG5, BAZ1B, BAZ2A, BCAP29, BRAP, BTN2A2, BTNL3, C13ORF41, C3orf36, CACNA1B, CD180, CDC42EP2, CDH16, CDKL1, CDKL3, CELF1, CEP104,
CLASP2, CLCN2, CNGB3, COG5, CRYBA2, CRYBG2, CUL2, CUL3, CYP2R1, DDO, DENND6B, DHRS12, DICER1, DLG1, DLG4, DLGAP1, DLX4, DNAH7, DNAH9, DNAJC16, DNAJC28, DOCK9, DRD3, DUSP4, ECE1,
EFL1, EPOR, ERC1, ETV7, EVI5, EXOC2, EXOC6B, FAM110D, FER, FGF8, FLJ11710, FLJ13224, FOLR2, FOXO4, GABARAPL3, GABRG3, GGPS1, GH2, GIGYF2, GLP1R, GNA11, GNAI2, GPR4, GPR75, GRIK4,
GRM7, GTF3C5, GUCY1A2, HABP4, HDHD3, HERC3, HERC4, HES2, HEXA-AS1, HEXIM1, HTR5A, HTR7, IFNA6, IGF2-AS, IGH, INSL5, IQCE, IQCK, IVD, KCNIP2, KCNK10, KDM4A, KISS1, KRT8, LAMC2,
LETM1, LFNG, LHX5, LIG4, LMO1, LOC100294145, LOC100508797, LOC400084, LPCAT3, LPCAT4, LTB4R2, LYPLA2, MAML1, MAP3K13, MAPK8IP1, MAPRE3, MARCHF1, MARK2, MAST2, MAU2, MCF2, MEAK7, MECP2, MED31, MED7,
MGAT3, MOCS1, MOK, MRPL19, MTHFR, MTM1, MYL10, MYO5A, MYO9A, N4BP3, NEURL1, NEUROG3, NHERF4, NKX2-8, NLGN3, NPY6RP, NR2C1, NRXN2, NUMB, OMG, OR2H2, OR7C1, OTOF, OXCT1, PAK4,
PAPPA, PAX3, PCDH1, PDGFB, PDPK1, PDX1, PDZD7, PEX1, PEX5, PHLPP2, PHYHIP, PICALM, PINK1, PIWIL2, PKD2L2, PKLR, PLA2G2E, PLEKHA8P1, PLEKHG6, PML, PNPLA2, PPP1R10, PPP2R5B, PRDM16, PREP,
PRKAA2, PRKAG2, PRPF38B, PSD, PSG1, PSG3, PSG4, PSG6, PTH1R, PTPRR, RAB14, RANBP17, RASAL1, RASGRP2, RBP3, RBPJL, RCVRN, RDH5, RIC8A, RING1, RIPK1, RNF10, RNF14, ROCK1, RRAGB,
RTF1, RUBCN, SAA3P, SAMD9, SAP130, SCN2B, SCNN1D, SEMA6C, SHC3, SIRT4, SLC12A3, SLC13A2, SLC15A1, SLC18A3, SLC19A4P, SLC22A6, SLC25A36, SLC4A1AP, SLC67A1-AS, SLC6A2, SORCS3, SP2, SP3P, SPRYD7, STAMBPL1,
STK3, STK38, STX6, STX7, TAF13, TAOK3, TAP2, TBX1, TEX13A, TGFA, THAP3, TK2, TLN2, TMEM156, TMEM238L, TMEM40, TMEM74B, TMLHE, TMSB10, TNFRSF9, TNNI3K, TRAF6, TRIB1, TRIM10, TRIM15,
TRIM26, TRIP11, TRIP4, TRPC5, TTC9, UBC, UBE2W, UBE4B, UMOD, VAMP3, VENTX, WDR48, WNT16, WNT8B, XPNPEP1, YIPF1, YY1, ZFP2, ZNF133, ZNF177, ZNF225, ZNF506, ZNF79, ZNF839, ZPR1P1

Down-regulated or lower (300):
ABCC9 ABI2 ACSM1 ADGRE3 ADNP2 AIRE AKAP11 ALG12 ARHGEF4 ARR3 ASPSCR1 ATAD5 ATF7IP ATP5ME ATXN2L BIN3-IT1 BRCA2 C17orf75 C1QBP C5AR2 CBFA2T2 CBX8 CCDC134 CCDC15 CCDC57
CCHCR1 CCIN CCL24 CCT8L2 CDC25C CDT1 CEACAM4 CEBPB CENPI CEP43 CHRNB3 CHTOP COA1 COQ7 CORO7 COX10 COX7C CRHR2 CRYBA1 CT55 CTAGE1 CUL7 DBF4B DCAF11 DCAF4
DDX28 DELE1 DHX34 DHX58 DNA2 DRG2 DYM DYRK1A E2F1 ELP6 ENTPD2 ERBB3 ESS2 ETV2 EWSR1 F2RL2 F2RL3 FAM120C FAM182B FAM76A FANCA FBXW10B FGF22 FGF23 FLJ20712
FOXE3 FRMD8 FSHR FUBP1 FUS G6PD GAD2 GCKR GGA1 GIPR GNGT1 GP6 GRK2 GRM1 GSN-AS1 GTSE1 GUCY1B2 H2AP H2AX H2BC13 HIRIP3 HJURP HPSE2 HTR1A IKZF2
IL17RC IL36R INE1 IRGC IRS4 ISG20L2 ITFG2 JAK3 JRK KCNAB2 KCNK7 KDM4D KIF22 KIF24 KIF25-AS1 KLHL22 KMT2D KPLCE KRT38 KRT85 KSR1 LIG3 LINC01565 LMAN2 LPAL2
LRRC14 LTB4R LYZL6 MAPK8IP3 MAZ MC3R MCM3AP MKRN7P MOGAT2 MORF4L2 MPL MTNAP1 MTNR1B MTSS2 MYL5 MZT2B N4BP2L2 NAA80 NAGLU NCAPG NCAPH2 NCKIPSD NCLN NCR1 NEK2
NKX3-2 NOCT NOP14-AS1 NPHP1 NPHP4 NPVF NPY2R NRG1 NT5M NUDT7 NUP214 OCLM OPN1SW OPRL1 OR10C1 OR12D2 OR2J3 OR3A1 OSGIN2 P2RY4 PAICS PAXBP1 PCDHA2 PCDHA5 PCDHGA3
PCDHGC3 PDC PDE4D PDE6H PDPR PELP1 PHGDH PIGL PIN1P1 PLCH1 PLSCR2 PMFBP1 POFUT2 POU3F4 POU4F1 PPIA PPP2R5D PRAMEF10 PRKAR2A PRKD1 PYCR1 QPCTL RAD54L RDH8 RECQL5
REPS1 RGSL1 RHBDD3 RNF17 RPL14 RPL21 RPL27 RPL30 RPL35A RPL36A RPL7 RPL9 RPLP1 RPS10 RPS12 RPS14 RPS15A RPS27 RPS29 RPS6 RUSF1 SAP30 SCLY SCN8A SETDB1
SETMAR SH2B1 SH2D3C SHPK SLC19A1 SLC24A1 SLC25A16 SLC35A2 SLC35H1 SLC4A5 SLC5A7 SLCO1A2 SMAD9 SMARCC1 SNTB2 SOX14 SP4 SPAG5 SPAM1 SPN SPPL2B SSTR1 SSX7 STEAP1B STEEP1
SYNGR4 TAAR3P TAAR5 TAB1 TAF1C TAF9B TAFAZZIN TELO2 TEX15 THOC5 THPO TIMELESS TIMP1 TMA7 TNFRSF8 TOM1L2 TOP3A TOP3B TPT1 TPT1P8 TRAIP TRAV8-3 TRIM25 TRMT61A TSR1
TUBA1C TXNRD2 U2AF2 UBE2C UGDH UGGT1 ULBP1 UNC45A URB1 USP22 WDR59 XRCC3 XYLB YWHAH-AS1 ZBTB5 ZC3H7B ZCCHC4 ZNF174 ZNF280B ZNF324B ZNF335 ZNF446 ZNF550 ZNF609 ZSCAN12

Set: RIOK2 knockdown 96h A549
